# ZNF451

Organism: Homo sapiens
Source: Harmonizome dataset CM4AI KOLF21J CRISPRi Gene Perturbation Atlas
Set type: gene perturbation
Association: gene-gene perturbation associations by differential expression of gene A following perturbation of gene B
Measurement: gene expression by RNA-seq

zinc finger protein 451.  (NCBI Entrez Gene Database, 26036)

Increased expression (234):
KCNK2 ZNF524 NT5C1B LIX1 WSCD2 GRXCR2 ABCB1 SMIM1 TMEM225B C11orf86 TNN VWA3A CD6 IER5L GPR20 FAM86B2 TTBK1 EBLN2 SEL1L2 RAPGEF3 ANPEP ADPRH GLIPR1 TNS2 CLIC2
CDH26 PAX3 SPON2 VN1R1 NR4A3 NPB TBX15 MUSK TUBB1 TMEM100 FGF8 RGPD1 APOA2 IL23R LRRC61 CLDN16 SP5 HEPHL1 MYO16 DENND6B ATP8B4 PRSS36 CYP7A1 EHBP1L1 KISS1R
THSD1 LCN12 SFTPD BRINP2 HAO2 REN SPRR2F UPB1 ROPN1 PGC TLR5 POU2F3 KL MYZAP MAG PRB4 ABCA9 OAF C1QTNF1 OR2L2 ASIC3 ZAR1L HAL RBM44 RGS22
SBSN PIWIL3 FAM107A TAS2R31 TAS2R30 LRRTM2 TRIM17 PON3 LAMA4 PCDHB9 NOXO1 DGAT2L6 CYP2C8 NPAP1 FGF23 CHADL ZNF99 CES3 NTRK1 SIX6 TMPRSS11F PTMS CFAP70 PDE6A RSPH4A
BTG4 CRACDL PCDHGA6 PEBP1 HTR1A ANKRD63 RSPH10B2 CCN5 NLRC3 RGS11 ERICH6 TTLL13 GOLGA8T ACOX2 SPTBN5 TFAP2A PCDHGB7 KCNN4 TIPE2 P2RX1 SLC17A2 SMPD1 SAXO4 PEAK3 BHMT
IQCN IGIP FLRT3 INCA1 DLX6 MAMDC4 FCRL1 TPPP3 GOLGA8K MSR1 PLA1A SMIM22 KCTD11 MFNG SPATS1 CYP3A43 CLUL1 S100A1 SHBG LANCL3 NLRP6 NPC1L1 DBH ISLR2 EYA4
RBP4 NECTIN4 FCN3 GGTA1 H1-6 CARD9 ECM1 PNMA8A PLEKHS1 ZNF763 DNAH3 DNAJC28 SNAI1 FAM50B DYNLT3 TMEM203 NIBAN3 ARL2 RAI1 NCAM2 TAF11 DAPK3 BHLHA15 PPP1R3D CLCN5
SH3RF2 MARCHF9 OXTR CDH20 CDC42BPG USP30 TYMP HCFC2 PPP1R36 MYLK4 KLF11 LRRIQ1 APOBEC2 NBDY STT3A EMC2 FBXW11 CYFIP1 MAML1 MYADM GRAMD1B CADPS TMSB15A SMPDL3A COL6A6
SPAG7 POLR2E MLST8 IFNAR1 SULT4A1 KRABD3 PROK2 AOC2 NDUFAF6 MTERF1 RFX1 MYL6B TRAPPC10 DUSP2 ARL17B ALYREF OMD LIMCH1 MEX3C CDV3 NUP107 ATP6V0C MT1X NAT9 TIMM13
C11orf65 TIMM22 RPL37A RYBP ANTKMT DOP1B NCKAP5 RTRAF JPH3

Decreased expression (142):
ZNF555, SLC66A1, RBP2, AARD, SPATA21, SSPN, SLC22A2, CPN1, TMEM231, SLCO1B1, RPS6KA4, CRIP2, TMEM200C, DAXX, PSORS1C2, PRR22, TSHR, LRTM1, RUMY1, SPN, GPRASP1, IL17D, FANCD2OS, TGFB3, SFXN3,
CRYZL2P-SEC16B, ACP3, C1orf74, NHLH1, IFT70B, IRF7, PCDHB12, ATP13A4, ZNF287, SEZ6, THAP10, SYBU, C5orf63, CCDC62, GABRA2, TMEM269, WDR72, USP35, VWF, NACAD, XK, TMEM61, GRK5, DNAJB13, CER1,
SPMIP8, GSDMD, NEMP2, APBA1, IAH1, LRRN1, TRAFD1, VGLL3, BNIP3, STXBP5L, OSBPL2, ZSCAN29, LRRTM3, UNG, SCML1, C8orf76, ZNF846, ARMH1, CCDC6, PREX2, CENPA, CD81, NECAB1, ALG1, SUN2,
FLT3LG, C9orf153, HYAL1, IL18BP, IL6R, DXO, RAB21, FLT1, STIM1, PYGB, KIF6, CCDC69, OTUD7B, ZNF468, ENDOG, NALF2, DVL3, PABIR3, SERTAD1, EEF1AKMT3, PCDHB16, OTUB2, TCTA, CFAP92, IL17RC,
ZNF773, SPDYE18, STK31, FAM133A, RWDD2A, FRRS1L, PAQR9, DNAH5, PIGO, GSAP, CMTM6, ZBTB26, DNAJA4, ARL5A, HAPSTR1, FEM1C, GTF2A2, TM7SF3, SLC12A9, SYT10, BICD1, PRCC, ADORA2B, DOCK4, KANSL1L,
SUCLA2, GRAMD2B, ANP32A, EXPH5, DHX57, ZNF786, APOBEC3F, LEMD1, RRAS, RAD51D, VPS33A, BLCAP, ZNF280B, RNF149, DTD2, PIK3C2B, KCNH2
